Organism: Homo sapiens
Source: Harmonizome dataset LINCS L1000 CMAP Signatures of Differentially Expressed Genes for Small Molecules
Set type: small molecule perturbation
Association: gene-small molecule associations by differential expression of gene following small molecule perturbation
Measurement: gene expression by L1000 assay

Increased expression (159):
FOLR1, MANF, OLFM4, DNAJC3, IGKC, CLU, FICD, CACYBP, HYOU1, GFPT1, TENT5A, SPR, FGFR2, PDIA3, IGL, ALOX5, HSPB1, SRPRA, CHI3L2, RAD9A, SOX9, ARHGEF2, COL1A1, SEL1L, SEC22B,
CFB, UBE2C, FXR1, TMEM41B, S100P, CETN2, CREB3L2, TMEM97, IGKV1-5, APOBEC3B, SERPINH1, SCN3A, CD24, DNAJB9, NUCB2, GPX3, IGLV2-23, MCOLN1, HSPH1, HSPA5, P4HA2, MAOB, TCN1, DNAJB2, PDIA4,
TBX3, IGLL3P, CALR, HSPA6, CBR3, AGR2, CRYAB, SEC24A, JUN, CST6, MATN2, MAGT1, IGHM, ASNS, H2BC8, NEBL, ARMCX3, HSP90B1, SLC33A1, PDIA6, ME1, RPS4Y1, ODAM, IGHA1, CD55,
LMO4, NIBAN1, AARS1, CRIP1, SPP1, IGLJ3, IGKV4-1, PSIP1, GUSBP11, SLC35B1, ACBD3, PPIB, LIMCH1, GOLPH3L, SDF2L1, XBP1, C6orf62, HMGCS1, EFEMP1, HLA-DQA1, TESC, SEC24D, PLD3, CHORDC1, MAP7,
DNAJA1, CRELD2, SDC2, JCHAIN, CP, 1060P11.3, PDE4DIP, HSPA2, DDIT3, IGKV3-20, IGLV3-19, KRT19, HSPA13, BAG3, GPRC5B, HMOX1, LTF, FCGBP, TMEM45A, QPRT, FAM117A, ITM2A, PMP22, GLRX, CDK2AP2,
SERP1, HERPUD1, HSPA8, P4HB, ZC3HAV1, TES, CLINT1, ANP32E, DNAJB1, RRBP1, IGHD, GABRP, DEFB1, HSPA1A, EIF2AK3, HPGD, EDEM1, POU2AF1, MLLT11, TNNT1, WARS1, HSPB8, TSPAN13, KDELR3, NUPR1,
SLPI, IGLV1-40, FN1, PROM1, PIR, SERPINA3, DERL2, PAPSS2, FBXO11

Decreased expression (129):
- ABCA8 (ATP binding cassette subfamily A member 8)
- ACSL1 (acyl-CoA synthetase long chain family member 1)
- ADM (adrenomedullin)
- ADO (2-aminoethanethiol dioxygenase)
- ADORA2B (adenosine A2b receptor)
- ADRB2 (adrenoceptor beta 2)
- AMIGO2 (adhesion molecule with Ig like domain 2)
- ANGPTL4 (angiopoietin like 4)
- ANPEP (alanyl aminopeptidase, membrane)
- APOLD1 (apolipoprotein L domain containing 1)
- AREG (amphiregulin)
- CA12 (carbonic anhydrase 12)
- CAV1 (caveolin 1)
- CAV2 (caveolin 2)
- CCL5 (C-C motif chemokine ligand 5)
- CCN1 (cellular communication network factor 1)
- CD36 (CD36 molecule (CD36 blood group))
- CEACAM5 (CEA cell adhesion molecule 5)
- CEBPD (CCAAT enhancer binding protein delta)
- CFI (complement factor I)
- CHGB (chromogranin B)
- CRYBG1 (crystallin beta-gamma domain containing 1)
- CSTA (cystatin A)
- DDIT4 (DNA damage inducible transcript 4)
- DEGS1 (delta 4-desaturase, sphingolipid 1)
- DIRAS3 (DIRAS family GTPase 3)
- DUSP1 (dual specificity phosphatase 1)
- DUSP4 (dual specificity phosphatase 4)
- DUSP6 (dual specificity phosphatase 6)
- EGR1 (early growth response 1)
- EGR2 (early growth response 2)
- EGR3 (early growth response 3)
- ELK3 (ETS transcription factor ELK3)
- EPB41L4B (erythrocyte membrane protein band 4.1 like 4B)
- EPHA2 (EPH receptor A2)
- EREG (epiregulin)
- ETS2 (ETS proto-oncogene 2, transcription factor)
- F2RL1 (F2R like trypsin receptor 1)
- FABP4 (fatty acid binding protein 4)
- FEZ1 (fasciculation and elongation protein zeta 1)
- FKBP5 (FKBP prolyl isomerase 5)
- FLRT2 (fibronectin leucine rich transmembrane protein 2)
- FOSL1 (FOS like 1, AP-1 transcription factor subunit)
- FOXD1 (forkhead box D1)
- GADD45A (growth arrest and DNA damage inducible alpha)
- GALNT6 (polypeptide N-acetylgalactosaminyltransferase 6)
- GBP1 (guanylate binding protein 1)
- GDF15 (growth differentiation factor 15)
- GOLGA8A (golgin A8 family member A)
- GRB14 (growth factor receptor bound protein 14)
- H2AC6 (H2A clustered histone 6)
- HBB (hemoglobin subunit beta)
- HES1 (hes family bHLH transcription factor 1)
- HMGA2 (high mobility group AT-hook 2)
- HOXA10 (homeobox A10)
- HOXA5 (homeobox A5)
- HSD11B1 (hydroxysteroid 11-beta dehydrogenase 1)
- IER3 (immediate early response 3)
- IGF2BP3 (insulin like growth factor 2 mRNA binding protein 3)
- IL13RA2 (interleukin 13 receptor subunit alpha 2)
- IRS1 (insulin receptor substrate 1)
- ITGA6 (integrin subunit alpha 6)
- JADE2 (jade family PHD finger 2)
- JUNB (JunB proto-oncogene, AP-1 transcription factor subunit)
- LAMB1 (laminin subunit beta 1)
- LEF1 (lymphoid enhancer binding factor 1)
- LGALS4 (galectin 4)
- LOXL2 (lysyl oxidase like 2)
- MME (membrane metalloendopeptidase)
- MRPS28 (mitochondrial ribosomal protein S28)
- MT2A (metallothionein 2A)
- MTERF3 (mitochondrial transcription termination factor 3)
- MX2 (MX dynamin like GTPase 2)
- MYC (MYC proto-oncogene, bHLH transcription factor)
- NAV3 (neuron navigator 3)
- NDRG1 (N-myc downstream regulated 1)
- NFIL3 (nuclear factor, interleukin 3 regulated)
- NFKBIA (NFKB inhibitor alpha)
- NKG7 (natural killer cell granule protein 7)
- NOP16 (NOP16 nucleolar protein)
- NPTX2 (neuronal pentraxin 2)
- NT5E (5'-nucleotidase ecto)
- NVL (nuclear VCP like)
- P2RX5 (purinergic receptor P2X 5)
- PAK1IP1 (PAK1 interacting protein 1)
- PBX3 (PBX homeobox 3)
- PCSK1 (proprotein convertase subtilisin/kexin type 1)
- PDGFA (platelet derived growth factor subunit A)
- PEX11A (peroxisomal biogenesis factor 11 alpha)
- PHLDA1 (pleckstrin homology like domain family A member 1)
- PLAT (plasminogen activator, tissue type)
- POLR1C (RNA polymerase I and III subunit C)
- PPBP (pro-platelet basic protein)
- PRSS3 (serine protease 3)
- RARRES2 (retinoic acid receptor responder 2)
- RGS1 (regulator of G protein signaling 1)
- RGS17 (regulator of G protein signaling 17)
- RGS5 (regulator of G protein signaling 5)
- RRS1 (regulator of ribosome synthesis 1)
- S100A12 (S100 calcium binding protein A12)
- S100A8 (S100 calcium binding protein A8)
- SCNN1A (sodium channel epithelial 1 subunit alpha)
- SERPINB6 (serpin family B member 6)
- SERPINE1 (serpin family E member 1)
- SINHCAF (SIN3-HDAC complex associated factor)
- SLC3A1 (solute carrier family 3 member 1)
- SNAP25 (synaptosome associated protein 25)
- SOX11 (SRY-box transcription factor 11)
- SPAG4 (sperm associated antigen 4)
- SPOCK1 (SPARC (osteonectin), cwcv and kazal like domains proteoglycan 1)
- SPRY2 (sprouty RTK signaling antagonist 2)
- SPRY4 (sprouty RTK signaling antagonist 4)
- TBX2 (T-box transcription factor 2)
- TCIM (transcriptional and immune response regulator)
- TFF3 (trefoil factor 3)
- TFPI2 (tissue factor pathway inhibitor 2)
- TGFBR2 (transforming growth factor beta receptor 2)
- TIPARP (TCDD inducible poly(ADP-ribose) polymerase)
- TOX3 (TOX high mobility group box family member 3)
- TP53I3 (tumor protein p53 inducible protein 3)
- TSC22D3 (TSC22 domain family member 3)
- TSPAN8 (tetraspanin 8)
- VCAN (versican)
- VSNL1 (visinin like 1)
- WEE1 (WEE1 G2 checkpoint kinase)
- XIST (X inactive specific transcript)
- ZFP36 (ZFP36 zinc finger CCCH-type)
- ZFP36L1 (ZFP36 like 1 zinc finger CCCH-type)
- ZFP36L2 (ZFP36 like 2 zinc finger CCCH-type)

Set: BRD-A19500257_geldanamycin_MCF10A_3_h_1.11_um
